CPC017 A549 24H-pd 407824-10.0
Homo sapiens, Enrichr library LINCS L1000 Chem Pert

Set type: genes differentially expressed after treatment with a drug or compound
Resource: https://clue.io/

Up-regulated or higher (86):
LGALS8, DCTD, HRC, CXCR5, FRMPD1, TNFAIP8, CPD, GNS, ATRX, MARS1, ALDH1L1, JPT2, HEBP1, CMAS, TRIM13, MOG, KCNJ13, AKAP9, ARHGEF3, ANGPT2, PAX4, FOXC2, PAFAH1B1, ALG12, PLCE1,
CAPZA2, KRT31, CCKAR, CCDC25, NPRL3, APOE, IKBKB, GLS, CEP104, IFNGR1, HACL2, UBQLN2, CACNG4, ASB4, TAOK2, ESR1, KDM4A, HUNK, ARHGAP28, HLF, HLTF, ABI2, ABCB6, P2RY2, KARS1,
DGCR6L, AKR1B1, C1QB, WASHC3, MAP4K5, PUS7L, SYT11, IGHM, KCNJ14, COPZ2, CBLL1, LGR4, CACNG5, NPR1, AAGAB, ADCY9, ADSL, ETV2, COL19A1, PRR14, IL16, KRT38, CCHCR1, ASMTL, ADRA1A,
TAX1BP1, HSPA1L, HTR5A, CEP76, ABCF2, IL21R, P2RY13, GNAI3, TGFBR2, KDM3A, NR3C1

Down-regulated or lower (119):
ALAD, BEX4, CHST3, HHEX, ASS1, BMAL1, COL4A6, CALY, CD55, ALOX12B, BCAT2, FERMT2, LAMA3, GTF2A1, APPBP2, NUP93, COL5A1, TOR1A, CD84, ESS2, ASB1, FRAT1, FGFR2, B4GALT7, B3GALT1,
APOO, ZNF862, CDH18, CDC25B, ATXN7L1, CSGALNACT2, CD86, ADAM5, CLN3, BTN3A1, MYL9, OXCT1, DAXX, GFI1B, EIF1AX, AMZ2, IL1B, AKT1, GNG5, ACTB, BSPRY, AGGF1, FMO2, KIFBP, DUSP3,
ADCY1, ATP6V1D, FAM13A, FGA, ARHGAP33, AOX1, GMPR2, RTN2, TGFBR2, GABRA4, TIMM17B, GMIP, ADAM19, ZMIZ1, JMJD6, CRISP3, EP300, ADAM3A, DEGS1, PAFAH1B3, GPX7, ADGRB3, GABRA5, LSR, CES3,
ASTN1, COL8A1, CALM1, GPATCH3, PRKACA, CLTC, RRN3, STAT5B, ABHD2, FRAT2, DHRS2, ARL4C, CASKIN2, HBB, BTC, RPL39L, CASP6, TCF12, HAX1, CDK1, ITGB3BP, GAR1, CD81, CRK, EMX1,
EED, GABRR2, CASP10, GK, CDKL5, BIRC2, ALPL, ALOX12, CHL1, GUCY1A2, ANXA3, LRRC41, ATP9A, COL1A1, BABAM2, ATP5MJ, PROS1, ARTN, CNTLN
